Organism: Homo sapiens
Source: Enrichr library LINCS L1000 Chem Pert
Set type: genes differentially expressed after treatment with a drug or compound
Resource: https://clue.io/

Up-regulated or higher (167):
ABR, ACKR4, ACOX3, ACTN1, ACTN2, ADH5, AKAP1, AKAP10, AKR1C2, ALAD, ALAS1, ALDH18A1, ALDH7A1, ALOX15, ANAPC5, ANKRD10, ANP32A, AOC3, APAF1, APBB2, APOC4, APOE, ARHGAP11A, ARHGAP28, ARID1A,
ARL4C, ATF4, ATF5, AURKB, BAP1, BAX, BCL6, BIRC2, BSPRY, C11orf71, C3orf36, C5, C6orf47, CA12, CACNA1D, CACYBP, CALM1, CAMKK2, CAPN9, CAPZB, CASQ2, CBLL1, CCKBR, CCNA1, CCNA2,
CCND2, CCR2, CD4, CD80, CD84, CDKL3, CENPC, CEP68, CFH, CHCHD7, CHIT1, CLEC16A, CLU, CNOT8, CNTN1, COL18A1, COQ8A, CORIN, CRADD, CRAT, CRH, CRISP1, CS, CUL4A, CUL4B,
DDX19A, DDX52, DHRS12, DICER1, DLGAP2, DLK2, DMAC2, DMTN, DNAH3, DNAJC22, DNMT3L, DNPH1, DPM2, DSG2, DST, DVL1, EDA2R, EEF1D, ELK1, EMG1, EML3, EPHA3, EPN2, ETV2, FAM182B,
FBXL6, FBXO24, FGF8, FOSL2, FOXC2, FOXO4, FRMPD1, FSHB, FZD7, GAB2, GADD45A, GALC, GALR2, GHR, GNAI2, GNAI3, GNAQ, GPER1, GULP1, HERC6, HSPH1, IGHM, IKBKB, ISOC1, KIAA0753,
KIT, KYAT3, LAMA3, LMF2, MAP3K4, MELK, MLLT11, MPC2, MRPL12, NREP, PHGDH, PKP3, PLXNA1, POLD4, POLG2, PPIG, PRCP, PRKAG2, RFPL2, RFX1, RGS5, RPL18, SDHAF3, SIKE1, SLC22A1,
SLC35F6, SLC3A2, SNX6, SOD2, STIMATE, STK10, TAF9B, TEDC2, TEF, TJP1, TRIM13, TRIM2, VCAM1, WASHC3, ZNF451, ZNF586, ZNF593

Down-regulated or lower (81):
ADM ADRB3 AK4 AKTIP ALX3 ASGR1 BAHCC1 BCAR3 BEX4 BLZF1 CBS CCT2 CD6 CDK5RAP3 CDX1 CEP57 CHL1 DAXX DCAF8 DMAC2L DNM2 DPYSL4 DTNA EXOSC4 FAM149B1
FAM153A FKBP1A FXYD7 GAPDH GOLPH3 GPATCH1 HAVCR1 HFE HS6ST1 HTR3A HUNK HUWE1 IDI1 IFNA2 IFNGR1 IMPDH1 KCNA6 KXD1 L1CAM LILRB3 LPGAT1 LRP10 MST1R MTCL1 NALF1
NAV2 NIPSNAP1 NRAS NRIP3 OGT OR10J1 OR2W1 OR7C1 PCM1 PGGT1B PSMD10 RABEPK RFC2 RFX5 SH3BP5 SLF2 SMNDC1 TIMP3 TRIO TUBB6 ZNF148 ZNF232 ZNF783 ZNF787 ZNF79
ZNHIT2 ZNHIT3 ZNHIT6 ZSCAN12 ZSCAN16 ZYX

Gene list: CPC008 HT29 6H-geldanamycin-10.0
